Organism: Homo sapiens
Source: Enrichr library LINCS L1000 Chem Pert
Set type: genes differentially expressed after treatment with a drug or compound
Resource: https://clue.io/

Up-regulated or higher (59):
- IFT122 (intraflagellar transport 122)
- CTNNAL1 (catenin alpha like 1)
- TBC1D1 (TBC1 domain family member 1)
- CPSF4 (cleavage and polyadenylation specific factor 4)
- TCTN3 (tectonic family member 3)
- ACTL7A (actin like 7A)
- GABPB1 (GA binding protein transcription factor subunit beta 1)
- IDUA (alpha-L-iduronidase)
- CYP2W1 (cytochrome P450 family 2 subfamily W member 1)
- CDV3 (CDV3 homolog)
- ATRX (ATRX chromatin remodeler)
- CDH3 (cadherin 3)
- PNP (purine nucleoside phosphorylase)
- CCDC30 (coiled-coil domain containing 30)
- CR2 (complement C3d receptor 2)
- CPD (carboxypeptidase D)
- ABCA1 (ATP binding cassette subfamily A member 1)
- CCND2 (cyclin D2)
- CRTAP (cartilage associated protein)
- ATP2B3 (ATPase plasma membrane Ca2+ transporting 3)
- CA3 (carbonic anhydrase 3)
- KAZALD1 (Kazal type serine peptidase inhibitor domain 1)
- PGAM1 (phosphoglycerate mutase 1)
- KANSL1L (KAT8 regulatory NSL complex subunit 1 like)
- PRPF18 (pre-mRNA processing factor 18)
- IL6ST (interleukin 6 cytokine family signal transducer)
- ARSD (arylsulfatase D)
- MACIR (macrophage immunometabolism regulator)
- PSG3 (pregnancy specific beta-1-glycoprotein 3)
- DNMT1 (DNA methyltransferase 1)
- JAK3 (Janus kinase 3)
- OSBPL7 (oxysterol binding protein like 7)
- CDK2AP1 (cyclin dependent kinase 2 associated protein 1)
- GRK6 (G protein-coupled receptor kinase 6)
- MAB21L1 (mab-21 like 1)
- TXNRD1 (thioredoxin reductase 1)
- AASS (aminoadipate-semialdehyde synthase)
- PTK2B (protein tyrosine kinase 2 beta)
- INTS9 (integrator complex subunit 9)
- ITGA10 (integrin subunit alpha 10)
- IMPG1 (interphotoreceptor matrix proteoglycan 1)
- NCR1 (natural cytotoxicity triggering receptor 1)
- HUNK (hormonally up-regulated Neu-associated kinase)
- CRBN (cereblon)
- CHD5 (chromodomain helicase DNA binding protein 5)
- EI24 (EI24 autophagy associated transmembrane protein)
- INO80B (INO80 complex subunit B)
- GNAI1 (G protein subunit alpha i1)
- NPDC1 (neural proliferation, differentiation and control 1)
- RFPL2 (ret finger protein like 2)
- ORC1 (origin recognition complex subunit 1)
- GMFB (glia maturation factor beta)
- DUSP7 (dual specificity phosphatase 7)
- PRKX (protein kinase cAMP-dependent X-linked catalytic subunit)
- CCKAR (cholecystokinin A receptor)
- TNK2 (tyrosine kinase non receptor 2)
- CDK10 (cyclin dependent kinase 10)
- PI3 (peptidase inhibitor 3)
- RFX1 (regulatory factor X1)

Down-regulated or lower (49):
- ABCG4 (ATP binding cassette subfamily G member 4)
- ACKR4 (atypical chemokine receptor 4)
- ADAMTS7 (ADAM metallopeptidase with thrombospondin type 1 motif 7)
- ADCK2 (aarF domain containing kinase 2)
- ADCY2 (adenylate cyclase 2)
- AKR1C1 (aldo-keto reductase family 1 member C1)
- ANKRD36BP2 (ankyrin repeat domain 36B pseudogene 2)
- APRT (adenine phosphoribosyltransferase)
- ARHGAP35 (Rho GTPase activating protein 35)
- ASAP3 (ArfGAP with SH3 domain, ankyrin repeat and PH domain 3)
- ATP2B1 (ATPase plasma membrane Ca2+ transporting 1)
- BABAM2 (BRISC and BRCA1 A complex member 2)
- BAD (BCL2 associated agonist of cell death)
- BCAT1 (branched chain amino acid transaminase 1)
- CALU (calumenin)
- CASP10 (caspase 10)
- CBLB (Cbl proto-oncogene B)
- CCDC33 (coiled-coil domain containing 33)
- CCR2 (C-C motif chemokine receptor 2)
- CD2BP2 (CD2 cytoplasmic tail binding protein 2)
- CDH2 (cadherin 2)
- CDKN2D (cyclin dependent kinase inhibitor 2D)
- CENPE (centromere protein E)
- CENPM (centromere protein M)
- CLDN7 (claudin 7)
- CNTLN (centlein)
- CPNE6 (copine 6)
- CPS1 (carbamoyl-phosphate synthase 1)
- CPS1-IT1 (CPS1 intronic transcript 1)
- CREBBP (CREB binding lysine acetyltransferase)
- CXCR3 (C-X-C motif chemokine receptor 3)
- CYP2A7 (cytochrome P450 family 2 subfamily A member 7)
- CYTL1 (cytokine like 1)
- DEPDC5 (DEP domain containing 5, GATOR1 subcomplex subunit)
- EGR4 (early growth response 4)
- ESRP2 (epithelial splicing regulatory protein 2)
- FANCI (FA complementation group I)
- FKBP2 (FKBP prolyl isomerase 2)
- GNA15 (G protein subunit alpha 15)
- GPRASP3 (G protein-coupled receptor associated sorting protein family member 3)
- GTPBP4 (GTP binding protein 4)
- HBS1L (HBS1 like translational GTPase)
- HPCAL4 (hippocalcin like 4)
- PLEKHJ1 (pleckstrin homology domain containing J1)
- PPP1R17 (protein phosphatase 1 regulatory subunit 17)
- SPR (sepiapterin reductase)
- YJU2 (YJU2 splicing factor homolog)
- ZMIZ1 (zinc finger MIZ-type containing 1)
- ZNF862 (zinc finger protein 862)

Set: CPC004 HCC515 24H-inca-6-10.0
